Organism: Homo sapiens
Source: Enrichr library LINCS L1000 Chem Pert
Set type: genes differentially expressed after treatment with a drug or compound
Resource: https://clue.io/

Up-regulated or higher (64):
- ADAM10 (ADAM metallopeptidase domain 10)
- ADAM22 (ADAM metallopeptidase domain 22)
- ADAM23 (ADAM metallopeptidase domain 23)
- ADH5 (alcohol dehydrogenase 5 (class III), chi polypeptide)
- ADIPOR2 (adiponectin receptor 2)
- APOE (apolipoprotein E)
- ARHGAP25 (Rho GTPase activating protein 25)
- ARHGEF18 (Rho/Rac guanine nucleotide exchange factor 18)
- ASMTL (acetylserotonin O-methyltransferase like)
- ASRGL1 (asparaginase and isoaspartyl peptidase 1)
- ASS1 (argininosuccinate synthase 1)
- C1orf35 (chromosome 1 open reading frame 35)
- C5 (complement C5)
- CACNB2 (calcium voltage-gated channel auxiliary subunit beta 2)
- CASR (calcium sensing receptor)
- CASS4 (Cas scaffold protein family member 4)
- CAT (catalase)
- CCL25 (C-C motif chemokine ligand 25)
- CCL5 (C-C motif chemokine ligand 5)
- CCR9 (C-C motif chemokine receptor 9)
- CD40 (CD40 molecule)
- CD80 (CD80 molecule)
- CDH3 (cadherin 3)
- CDKN1C (cyclin dependent kinase inhibitor 1C)
- COPS7B (COP9 signalosome subunit 7B)
- COPS8 (COP9 signalosome subunit 8)
- CPN2 (carboxypeptidase N subunit 2)
- CTF1 (cardiotrophin 1)
- CYP2J2 (cytochrome P450 family 2 subfamily J member 2)
- EFNA5 (ephrin A5)
- EHMT1 (euchromatic histone lysine methyltransferase 1)
- FAM149B1 (family with sequence similarity 149 member B1)
- FZR1 (fizzy and cell division cycle 20 related 1)
- GNB1L (G protein subunit beta 1 like)
- GPD2 (glycerol-3-phosphate dehydrogenase 2)
- GREM2 (gremlin 2, DAN family BMP antagonist)
- GRID2 (glutamate ionotropic receptor delta type subunit 2)
- GTSE1 (G2 and S-phase expressed 1)
- GYS1 (glycogen synthase 1)
- H2BC8 (H2B clustered histone 8)
- H3C11 (H3 clustered histone 11)
- HDAC6 (histone deacetylase 6)
- HSD17B11 (hydroxysteroid 17-beta dehydrogenase 11)
- HTATSF1 (HIV-1 Tat specific factor 1)
- HTR3A (5-hydroxytryptamine receptor 3A)
- HTRA1 (HtrA serine peptidase 1)
- IL13RA1 (interleukin 13 receptor subunit alpha 1)
- INPP5D (inositol polyphosphate-5-phosphatase D)
- JUN (Jun proto-oncogene, AP-1 transcription factor subunit)
- KIF20A (kinesin family member 20A)
- KLHL27 (kelch like family member 27)
- LPGAT1 (lysophosphatidylglycerol acyltransferase 1)
- MTERF3 (mitochondrial transcription termination factor 3)
- MVB12B (multivesicular body subunit 12B)
- MYBL2 (MYB proto-oncogene like 2)
- NMT1 (N-myristoyltransferase 1)
- OR7C1 (olfactory receptor family 7 subfamily C member 1)
- PGM1 (phosphoglucomutase 1)
- PTK2B (protein tyrosine kinase 2 beta)
- TFDP1 (transcription factor Dp-1)
- TMPO (thymopoietin)
- TRIM13 (tripartite motif containing 13)
- XRCC4 (X-ray repair cross complementing 4)
- ZNF287 (zinc finger protein 287)

Down-regulated or lower (54):
- CRYZ (crystallin zeta)
- CHD3 (chromodomain helicase DNA binding protein 3)
- STX1A (syntaxin 1A)
- IMPG1 (interphotoreceptor matrix proteoglycan 1)
- CLEC16A (C-type lectin domain containing 16A)
- MPP3 (MAGUK p55 scaffold protein 3)
- COLGALT2 (collagen beta(1-O)galactosyltransferase 2)
- CUL9 (cullin 9)
- CHMP1B (charged multivesicular body protein 1B)
- CACNA1I (calcium voltage-gated channel subunit alpha1 I)
- PPIA (peptidylprolyl isomerase A)
- INTS9 (integrator complex subunit 9)
- CD86 (CD86 molecule)
- ID4 (inhibitor of DNA binding 4)
- EPB41L3 (erythrocyte membrane protein band 4.1 like 3)
- NEU2 (neuraminidase 2)
- IFT122 (intraflagellar transport 122)
- GTF2H2B (general transcription factor IIH subunit 2B (pseudogene))
- RPAP1 (RNA polymerase II associated protein 1)
- DSP (desmoplakin)
- TSKU (tsukushi, small leucine rich proteoglycan)
- NOX1 (NADPH oxidase 1)
- BTD (biotinidase)
- CCDC81 (coiled-coil domain containing 81)
- CAPN6 (calpain 6)
- ZNHIT3 (zinc finger HIT-type containing 3)
- TCEA2 (transcription elongation factor A2)
- RGS2 (regulator of G protein signaling 2)
- NRIP3 (nuclear receptor interacting protein 3)
- EIF4B (eukaryotic translation initiation factor 4B)
- ZNHIT6 (zinc finger HIT-type containing 6)
- WASHC3 (WASH complex subunit 3)
- ZNF783 (zinc finger protein 783)
- DCAF11 (DDB1 and CUL4 associated factor 11)
- CORO1A (coronin 1A)
- CD247 (CD247 molecule)
- AGO2 (argonaute RISC catalytic component 2)
- AAK1 (AP2 associated kinase 1)
- ZNF79 (zinc finger protein 79)
- ZNHIT2 (zinc finger HIT-type containing 2)
- NPAS2 (neuronal PAS domain protein 2)
- DNTTIP2 (deoxynucleotidyltransferase terminal interacting protein 2)
- MIA (MIA SH3 domain containing)
- GTF2E2 (general transcription factor IIE subunit 2)
- AASS (aminoadipate-semialdehyde synthase)
- COX7C (cytochrome c oxidase subunit 7C)
- ZNF593 (zinc finger protein 593)
- ELK4 (ETS transcription factor ELK4)
- CD55 (CD55 molecule (Cromer blood group))
- ZNF821 (zinc finger protein 821)
- LRP3 (LDL receptor related protein 3)
- ASMT (acetylserotonin O-methyltransferase)
- ZNF148 (zinc finger protein 148)
- ALDH18A1 (aldehyde dehydrogenase 18 family member A1)

Set: CPC019 HA1E 6H-BRD-K31706415-10.0
